# Cetraxate

Organism: Homo sapiens
Source: Enrichr library LINCS L1000 Chem Pert Consensus Sigs
Set type: genes differentially expressed after treatment with a drug or compound
Resource: https://maayanlab.cloud/sigcom-lincs/#/Download

Up-regulated or higher (244):
ABCB6, ACTA1, ADCY1, AKAP1, AKAP12, AKR1C2, AKR1C3, ANXA6, APOD, ARHGAP32, ASPH, ASS1, ATP2A2, AZU1, BACH2, BAG2, BHLHE41, BOP1, BUB1, BYSL, CA12, CA8, CALCA, CASP2, CAV1,
CAV2, CCDC86, CCNB1IP1, CCT5, CDC20, CDC42SE1, CDKN1B, CEACAM5, CFD, CHD7, CHEK1, CHN1, CIAO3, COL1A2, COPS5, CPS1, CRK, CRKL, CTNNB1, CXCL1, CXCL3, CXCL5, CYC1, DCPS, DCT,
DIP2C, DLK1, DLST, DNAJC7, EEF1A2, EEF2, EIF2S3, EIF3H, EIF4B, EIF5A, ELP1, ENOPH1, EPB41L4B, EPN2, EPPK1, ERAP2, EXO1, F12, FABP6, FANCI, FAT1, FBXO11, FBXO28, FOXE1, FXR1,
FZD5, G0S2, G3BP1, GAS1, GPC3, GPRC5B, GRB14, GREB1, HEATR1, HEBP2, HIC2, HIP1R, HIRA, HK2, HMG20B, HNRNPA0, HNRNPL, HOXA10, HOXA11, HOXB2, HOXB6, HOXB7, HOXC10, HOXC4, HOXC6,
HRK, HSF1, HSPA8, IFI6, IGF2BP3, IL13RA1, INTS1, IPO13, IRS2, ITGB1BP1, KANK1, KIAA0753, KIF23, KLHL9, KLK11, LDB3, LEF1, LGALS1, LGR5, LMNB1, LOXL1, LRP4, MAGEA1, MAGEA12, MAGEA3,
MAGEA4, MAGEA6, MAGEB2, MAOA, MARK4, MKNK1, MME, MMP12, MS4A1, MS4A3, MYBL1, MYC, MZT2A, NDUFV2, NEFH, NFAT5, NINJ1, NIT1, NKX3-1, NOL3, NOP56, NQO2, NR0B1, NRIP3, NRN1,
NUP50, NVL, PACSIN3, PAN2, PBX3, PCBP2, PCSK5, PIN1, PIP, PLCB1, PLS1, PMEL, PMP22, PNMA8A, POLR1C, POLR3B, POMZP3, PPARG, PPP1R1A, PRAME, PRPF19, PRPF4, PUF60, PWP1, QRSL1,
RAD23B, RBM34, REV3L, RNH1, RRAGD, RREB1, RRP12, RRS1, RSL1D1, S100A10, S100A12, S100P, SALL1, SAV1, SBNO1, SCRIB, SERPINB2, SERPINF1, SET, SF3A2, SINHCAF, SLC25A13, SLC25A6, SLC7A11, SORL1,
SOX10, SSX1, STAG3, STXBP2, SVIL, TBC1D1, TBC1D4, TCTN2, TENM1, TENT5A, TES, TFF1, TFF3, TGFA, TGFBR3, TLK2, TMEM87A, TNMD, TOMM20, TPD52, TPTE, TRABD, TREM1, UBXN7, UGP2,
UGT8, USP18, USP3, UST, VAMP1, VPS28, VPS51, WASF1, WDR43, WDR82, WSB2, YBX3, YWHAE, ZBTB18, ZC3H3, ZIC1, ZKSCAN1, ZMAT3, ZNF589

Down-regulated or lower (247):
SPOCK2, TCF21, AHR, HSPA13, WIPF1, AIF1, GZMB, C1R, IFT25, TFPI, SLC38A6, LAPTM4B, LGALS2, TM4SF1, GALNT6, LY96, SGPP1, CLIC5, ALDH2, TFEC, BMI1, SRP54, SRGN, LYPD1, VAMP8,
CD163, SOX9, INHBA, ALDH1A3, MT1F, SKAP2, FAP, CHIC2, CCR5, MS4A6A, TGFBR2, NPY, AAMDC, SLC30A9, PLXNC1, LEPROT, TOX, CD69, FYB1, HBEGF, PSTPIP2, GIMAP6, TARP, RBP1, PDLIM2,
TMEM176B, CHI3L1, PCK1, GUCY1A1, HOPX, UFM1, SYT11, LDOC1, ERG28, CKLF, HLA-DMB, OLFML3, DHCR24, ANPEP, SQLE, CD46, SCG5, ATP10D, FRMD4B, GUCY1B1, CXCL9, ATP2B1, STK17A, SEC23A, LGMN,
TMEM59, CLIC4, GIMAP4, AQP1, RPS4Y1, FOXF1, SORBS3, THBS2, VCAM1, CD8A, PTX3, GLS, CD2, EDNRA, SPON1, RTN1, CXCL13, SELENBP1, TMOD1, PMEPA1, S100A2, NDFIP1, XPNPEP1, TACSTD2, GATM,
TNS3, CD300A, CALD1, ADGRF5, GNG11, PRKCI, DAB2, GABARAPL2, TMEM165, ABCB1, SLCO2B1, SPINT2, RBX1, COXFA4, ATP9A, CYBRD1, F2R, SMPDL3A, DDIT4, CYP4B1, BEX3, GBP1, EXOC1, LRRC17, PTPRK,
PLSCR4, PPP2R2B, TBCD, THAP12, C7, ABCC3, TIMP3, TMEM14A, KLF10, C1S, WIPI1, LTBP1, PLEKHA5, GPX1, CETN2, PHACTR2, RGS1, GALNT3, CRISP3, IL6ST, TSC22D1, BEX4, SCP2, RBPMS, DCN,
AGTR1, ADH5, CFB, PDZK1IP1, PRSS3, C1QB, PLPPR4, P4HTM, CCL4, SPINK2, F2RL1, SNAI2, CXCL11, MTMR6, CXCL10, SAMSN1, SSR4, MT1E, TERF2IP, CXCL12, IRF8, GOLT1B, GZMA, SEL1L3, SLC4A4,
TMEM14B, CLU, SERINC3, RASGRP1, SERPING1, ID1, MSMO1, AREG, IGFBP4, MCL1, FBLN5, GSTA4, DACH1, NKG7, OAT, IL18, STAB1, BBOX1, CD34, DSE, LMO2, GALNT1, CDKN1A, ARHGDIB, SKP1,
CDH1, CTSC, RGS4, PLAAT4, NNMT, HLA-DQA1, MS4A4A, LDB2, PLAU, LXN, TMEM176A, NRP1, FRZB, PLAT, PTPRD, GRAMD2B, SST, NSDHL, MAP7, SERPINB6, TSPAN4, GPX3, SLC20A1, GZMH, GZMK,
ANXA5, ADAM28, TXNDC9, HAT1, HDAC9, TSPAN5, ZBTB20, CYCS, ACSL5, BICC1, THBS1, STARD13, SLC30A1, C1QA, YTHDF1, PAK1, PROM1, CXCL14, MAFF, ADD3, STOM, CP
